# BRD-K76175734

Organism: Homo sapiens
Source: Harmonizome dataset LINCS L1000 CMAP Chemical Perturbation Consensus Signatures
Set type: small molecule perturbation
Association: gene-small molecule associations by differential expression of gene following small molecule perturbation
Measurement: gene expression by L1000 assay

Increased expression (294):
LAMA3, GADD45B, TBXA2R, SOCS7, PJA1, PGAP2, MLN, TAS2R13, S1PR5, MSLN, SERPINA1, GJB5, CDK5RAP1, ACR, ZNF205-AS1, PRPS1L1, GJA5, PLSCR2, CORIN, CIAPIN1, CEACAM3, MAPK13, SLC18A1, CYB561D2, LAMC3,
SHB, HMOX2, KCNMB4, TEX264, CLMN, GPR3, CHAD, AIPL1, AP3B2, SPINT1, SLC68A1, LINC00588, LGALS13, KCNJ6, GNLY, TINAGL1, TMEM143, GSC2, PRND, OLA1, SLC49A3, DDRGK1, GDF10, ERI3, NXPH3,
CYLC2, TSSK2, TPH1, TUBA4A, PIGT, GRM4, TMC7, REEP4, KIF26B, ROR2, TTC22, PGBD5, SLC7A4, GALNT6, ANKRD40, PKD1L1-AS1, SMPD2, TMEM74B, STOML1, R3HCC1, ARHGEF5, PDE4A, SLC38A12, SIL1, F10,
UBQLN3, EIF2B4, AARSD1, NECAB3, OR1A2, EVA1B, CCIN, IL20RA, DKK1, BAIAP2, COL10A1, TAAR5, GRM7, ZNF839, PRPH2, STX18, SCLY, TREX2, NCS1, GJB3, FBLN1, BAIAP2L2, ASIC2, BICDL1, ACVRL1,
AVEN, MYG1, NAA10, TRH, NKIRAS2, PRRG2, MOS, STXBP5L, MYO16, OXLD1, ABL2, REEP5, NOC4L, NUAK1, SYNGR4, FBXO2, INO80D, OR2J3, DUS1L, UGP2, FAIM2, ELMO3, MC5R, QRSL1, ABCB4,
ASPSCR1, WNT11, ZNF365, ETV4, MOBP, BCL2L1, ST18, OASL, KDM4D, THAP4, NPY2R, CARHSP1, LINC00652, SPINT3, CLN6, SPON2, DCTN1, GAA, KIR3DL1, TNF, AGBL5, FOXN3-AS2, BCS1L, EPCAM, NEB,
IDH3B, MYCNOS, GPR39, B3GALT5, CARD10, PAX7, COMMD4, ZMAT4, TLE5, OR11A1, LDB2, SFTPA2, CUEDC2, MDH2, ANKLE2, MAP7D1, PGK2, DNAAF8, CRYBA2, MAPK7, PDHA2, SLC35H1, MFAP4, SLC35F6, OR7E24,
CHRM5, HIGD1B, FRK, ST8SIA3, ENOX1, CEL, DNAH17, DENND2D, ASPN, LINC01587, DPM3, GSTT1, HTR3B, MOG, CDH10, WNT2, TMEM115, ARSA, NAGPA, ICAM5, POLRMT, GRPR, CHRNB4, ATXN8OS, RAB40B,
PRF1, TRIM48, SPO11, GCNT4, TRAPPC8, PHLDA3, HSPA1L, FGGY, WBP4, SEZ6L2, FRMD1, SH3TC2, G6PC3, ACTL7A, SLC25A10, MMP27, SLC25A42, SFTPC, SFTPB, RNF32, PON3, TSKS, TPSAB1, POLR2E, KIR3DL3,
DDN, MPIG6B, HSF2BP, KCNV1, MAP3K12, CASZ1, GPR31, KCNA1, GPR22, SLC6A20, POMGNT1, SDC4, CTSE, TRHR, PLA2G10, OVOL1, MRPS15, FSCN3, NECTIN1, TEAD4, BCL7C, SCNN1A, RPL13P5, CDSN, NRIP2,
PRKCE, PPEF2, DDX4, GPS1, NPBWR2, DBN1, CDH13, ADRM1, FMOD, CARD14, FAAH, SOX15, TMEM62, ACOT8, UNC5B, THG1L, CAMK1G, RASSF7, FFAR2, PARN, SLC25A31, DSCR4, VWA1, CENPX, SH2D3A,
DLGAP2, HOXC5, OCM2, IFNA14, MZT2A, ZBTB44, SDC1, NCLN, FKBP1B, RABEP2, COL17A1, LAMC2, NUDT2, VENTXP1, CALHM2, POM121L2, ADCK2, NIPSNAP3B, LDHAL6B

Decreased expression (276):
CREB1 WRN SDCBP KIDINS220 MAN1A2 ERCC6L CAPN7 CSDE1 ARHGAP12 MBTPS1 RO60 PGM3 SENP6 UBL3 UBA2 LTN1 SLC25A36 RAF1 PCF11 GIT2 HIPK1 SLC23A2 N4BP3 IL3RA RPS4X
BCLAF1 PAXBP1 ALX1 DST LRRC8B POFUT2 ZNF292 TMEM231 ZBTB1 PEX1 TRAPPC11 PRP4K YTHDF3 UNC119B CFAP45 ZFR RNF146 CDC50A PROS1 TSPYL4 BTAF1 RPS6KB1 ZNF85 DOCK10 CRYAB
PPP4R3A CRISP3 TRMT13 RCOR3 H1-6 EDEM3 HIF1A PRPF38B MPHOSPH10 VEZF1 TRIP11 PUM2 GBE1 RAD21 SPART ARHGEF6 RAB3GAP2 TRAF6 MAPK6 NUMB SERP1 SYCP2 TOR1AIP1 PNISR AKAP9
CTSG TGDS SMC4 CLK4 HMGB2 TMED5 YME1L1 ACTR2 PLOD2 NCOA4 KAT2B TPR DMXL1 NCKAP1 DEK MBNL1 SSB IL6ST USP24 RSBN1 NIPBL ASIC3 SELL ZNF43 SRGN
TIPARP PCNX4 DICER1 RRAGA CYTH1 RSU1 SATB1 EAPP SLC37A1 SNHG14 TBC1D4 MAPK1IP1L CLCN1 SNX3 ING2 FUBP1 MYO6 ABITRAM PIKFYVE SF3B1 RNF138 DHX32 PACRG SGMS1 METTL3
MARCHF7 RBM25 GLO1 PJA2 ERLIN1 ZNF248 USP39 SCFD1 TTYH1 RASSF2 PRCP ARHGAP19 DPYD PHACTR2 AHCTF1 RPL23A EVL PLEKHB1 EXTL2 ZDHHC17 CREB3L2 SF3B4 ZBED4 GALC BTN2A2
RPS29 DHX9 ADGRL4 ICAM3 CCL14 RPS23 TOGARAM1 LOC155060 CAPZA2 LIN7C ZNF302 CR2 HIPK3 C6orf62 RPS18 SMAD5 ASPM USP47 STAM2 CLASP2 MAP3K1 PAPOLA NRAS HCLS1 PHF3
PDIA5 TENM1 ALCAM ATP13A3 TRIM24 ARCN1 LOC202181 RPLP0 MOSPD2 UBE2E1 RPGR STAM PODXL ADNP2 GRAMD2B SOX10 ABCA1 KDM3B UBXN2B AGT MATR3 DRC9 PFN2 SEC24A DDX3X
LMAN1 LRIF1 HMGN2 ATAD2B FERMT2 AGGF1 STXBP1 CYLD CEP15 UBR2 TOP2A ANKRD12 FZD6 MAP1B RNF114 ST3GAL6 PRDM13 IMMT KDM6A MSH3 PPP2R3A BCAS2 SUMO1 KCTD12 MORC3
KDM3A USP32P2 DIP2C CASP9 SREK1 KIAA0586 PIP4K2B RNF11 KCNN3 CPSF4 ADAM9 QKI ADCY7 GOLGA4 GRAMD1B HADHB CNN3 HDAC2 PRPF18 PMEL EP400 REPIN1 RAB5A VPS45 SMC3
WASF3 SSH1 PHF21A STAT1 GNL3 INTS12 VPS26C CDK1 PIK3C3 CD2AP ANKRD26 ZNF146 PCNP CSNK1A1 CASC3 INSIG2 MED6 ZBTB40 RBL2 PRELID3B LYST ARMCX1 CDYL SPG21 LCP1
WDFY3
